GSE149468 Fasting-2Hrs Mm Cerebellum
Homo sapiens, Enrichr library Diabetes Perturbations GEO 2022

Study: GSE149468
Set type: genes differentially expressed in disease samples or models against controls
Resource: https://appyters.maayanlab.cloud/#/Gene_Expression_T2D_Signatures

Up-regulated or higher (153):
SH3RF2 NANOS2 ZMYND12 TMEM207 BATF TMEM184A ARHGEF16 VPREB1 GLIPR1L2 GPRIN2 DTHD1 MAGEB3 CXCL5 CD79B GALNT3 FUT7 USP43 ASB17 ATP6V1C2 EME1 SERPINB2 RAB42 SLC22A7 PIWIL4 MBOAT4
RASL10A IL23R TGM1 LMNTD2 CD72 FGF6 BTN2A2 BMP15 PPP1R3A THBS4 TNFRSF17 B4GALNT2 NANOG CLDN9 SPOCD1 NKX3-1 GDF3 GDF1 FAM24A KLRG2 TEX26 RHAG CTCFL TFF3 DDI2
LRRC31 FSIP1 TNIP3 TMEM235 SCN5A ATP6V1G3 CEACAM18 HAPLN3 MYLK2 PDE6C SEC14L4 ASB14 TSKS BAIAP2L2 ADAM32 ACCSL TRIML2 TLR9 METTL21C PLK1 HTR1F DLX1 TCF21 KIF2C SLAMF8
HOXB3 DIO1 CFHR1 TMEM139 HOXD1 LMOD2 LY6G5C CDHR2 TSGA10IP ANGPTL1 SLC25A2 PROP1 ARHGAP28 SPTLC3 CDH17 ESRP1 MYBPH PLG GPR55 AQP7 SLC10A6 MNDA LBX2 ADTRP COL14A1
STMND1 MMP20 CER1 MADCAM1 UBE2U ACER1 FBXO43 THEMIS HAAO AKAP3 ACTL9 FOXH1 GTSF1 M1AP PRSS57 ACR OSM MTFR2 LILRA5 CLDN3 LRRIQ1 TRIM63 OLIG3 S100A7A BHLHA15
APOM ODF4 SLC28A3 DEPDC1B RHD CLEC1A IKZF3 FABP4 FOXB2 LMAN1L FCRL6 AKR1D1 PRSS55 TMEM221 DNAAF1 GPR152 SOX30 NLRP12 TBX5 ANGPTL7 MLIP PTPN20 DAW1 SCT CDH26
ACOT4 VAX2 CORT

Down-regulated or lower (142):
- SIX3 (SIX homeobox 3)
- TAC1 (tachykinin precursor 1)
- ABCA13 (ATP binding cassette subfamily A member 13)
- ACP7 (acid phosphatase 7, tartrate resistant (putative))
- STX19 (syntaxin 19)
- GPR6 (G protein-coupled receptor 6)
- F9 (coagulation factor IX)
- ALB (albumin)
- FAM110C (family with sequence similarity 110 member C)
- CSF2RB (colony stimulating factor 2 receptor subunit beta)
- CFHR2 (complement factor H related 2)
- TGM3 (transglutaminase 3)
- LCN2 (lipocalin 2)
- FIBCD1 (fibrinogen C domain containing 1)
- RLN1 (relaxin 1)
- MCHR1 (melanin concentrating hormone receptor 1)
- GJB5 (gap junction protein beta 5)
- GDA (guanine deaminase)
- LTF (lactotransferrin)
- VWCE (von Willebrand factor C and EGF domains)
- CSNK2A2IP (casein kinase 2 subunit alpha' interacting protein)
- CD101 (CD101 molecule)
- SLC5A10 (solute carrier family 5 member 10)
- SSTR4 (somatostatin receptor 4)
- NUP210L (nucleoporin 210 like)
- MYLK3 (myosin light chain kinase 3)
- KLF5 (KLF transcription factor 5)
- TRPA1 (transient receptor potential cation channel subfamily A member 1)
- CBLN2 (cerebellin 2 precursor)
- PTGS2 (prostaglandin-endoperoxide synthase 2)
- FBP2 (fructose-bisphosphatase 2)
- UGT2A2 (UDP glucuronosyltransferase family 2 member A2)
- ISG20 (interferon stimulated exonuclease gene 20)
- KLK8 (kallikrein related peptidase 8)
- STYX (serine/threonine/tyrosine interacting protein)
- MYO7B (myosin VIIB)
- TFAP2D (transcription factor AP-2 delta)
- AHSG (alpha 2-HS glycoprotein)
- TMEM239 (transmembrane protein 239)
- CH25H (cholesterol 25-hydroxylase)
- LILRA6 (leukocyte immunoglobulin like receptor A6)
- SLC14A2 (solute carrier family 14 member 2)
- NRGN (neurogranin)
- MSMP (microseminoprotein, prostate associated)
- LIN28A (lin-28 RNA binding posttranscriptional regulator A)
- NGB (neuroglobin)
- LRRC69 (leucine rich repeat containing 69)
- OMP (olfactory marker protein)
- LCK (LCK proto-oncogene, Src family tyrosine kinase)
- CDCA5 (cell division cycle associated 5)
- LHX2 (LIM homeobox 2)
- ESRP2 (epithelial splicing regulatory protein 2)
- UCN2 (urocortin 2)
- GYPA (glycophorin A (MNS blood group))
- ANKRD34C (ankyrin repeat domain 34C)
- S100A9 (S100 calcium binding protein A9)
- PHLDB3 (pleckstrin homology like domain family B member 3)
- FOXD2 (forkhead box D2)
- POU4F2 (POU class 4 homeobox 2)
- SHOX2 (SHOX homeobox 2)
- GABRQ (gamma-aminobutyric acid type A receptor subunit theta)
- WNT2 (Wnt family member 2)
- APOLD1 (apolipoprotein L domain containing 1)
- SLC43A1 (solute carrier family 43 member 1)
- BAIAP3 (BAI1 associated protein 3)
- CHIT1 (chitinase 1)
- ISM2 (isthmin 2)
- CARTPT (CART prepropeptide)
- PDIA2 (protein disulfide isomerase family A member 2)
- TNNT2 (troponin T2, cardiac type)
- LHX9 (LIM homeobox 9)
- HOXD10 (homeobox D10)
- GYS2 (glycogen synthase 2)
- TSLP (thymic stromal lymphopoietin)
- S100A5 (S100 calcium binding protein A5)
- POU4F1 (POU class 4 homeobox 1)
- GPR149 (G protein-coupled receptor 149)
- MBL2 (mannose binding lectin 2)
- SPTA1 (spectrin alpha, erythrocytic 1)
- KCNH5 (potassium voltage-gated channel subfamily H member 5)
- PRL (prolactin)
- FOXG1 (forkhead box G1)
- SLC6A4 (solute carrier family 6 member 4)
- HTR4 (5-hydroxytryptamine receptor 4)
- TACR3 (tachykinin receptor 3)
- AMDHD1 (amidohydrolase domain containing 1)
- IL27 (interleukin 27)
- GLRA3 (glycine receptor alpha 3)
- LPAR5 (lysophosphatidic acid receptor 5)
- ESR1 (estrogen receptor 1)
- RXFP3 (relaxin family peptide receptor 3)
- KCTD19 (potassium channel tetramerization domain containing 19)
- TNFSF14 (TNF superfamily member 14)
- TTC24 (tetratricopeptide repeat domain 24)
- RASGRF2 (Ras protein specific guanine nucleotide releasing factor 2)
- UGT2A1 (UDP glucuronosyltransferase family 2 member A1 complex locus)
- ART4 (ADP-ribosyltransferase 4 (inactive) (Dombrock blood group))
- TAT (tyrosine aminotransferase)
- CYP1A2 (cytochrome P450 family 1 subfamily A member 2)
- BPIFA1 (BPI fold containing family A member 1)
- UMODL1 (uromodulin like 1)
- MLANA (melan-A)
- ICAM2 (intercellular adhesion molecule 2)
- DGKK (diacylglycerol kinase kappa)
- PAX7 (paired box 7)
- WNT8B (Wnt family member 8B)
- KCNV1 (potassium voltage-gated channel modifier subfamily V member 1)
- FABP1 (fatty acid binding protein 1)
- CPA3 (carboxypeptidase A3)
- HOXD4 (homeobox D4)
- ADAMTS19 (ADAM metallopeptidase with thrombospondin type 1 motif 19)
- F2 (coagulation factor II, thrombin)
- STKLD1 (serine/threonine kinase like domain containing 1)
- MUC16 (mucin 16, cell surface associated)
- CAMP (cathelicidin antimicrobial peptide)
- KLK9 (kallikrein related peptidase 9)
- GIMAP5 (GTPase, IMAP family member 5)
- CLDN23 (claudin 23)
- FST (follistatin)
- PLIN4 (perilipin 4)
- SMC1B (structural maintenance of chromosomes 1B)
- ELANE (elastase, neutrophil expressed)
- S100A8 (S100 calcium binding protein A8)
- CNGA3 (cyclic nucleotide gated channel subunit alpha 3)
- SST (somatostatin)
- TOX3 (TOX high mobility group box family member 3)
- GTF2A1L (general transcription factor IIA subunit 1 like)
- HTR1A (5-hydroxytryptamine receptor 1A)
- IRS4 (insulin receptor substrate 4)
- BPIFB4 (BPI fold containing family B member 4)
- GCNT7 (glucosaminyl (N-acetyl) transferase family member 7)
- FXYD2 (FXYD domain containing ion transport regulator 2)
- PPBP (pro-platelet basic protein)
- PAX5 (paired box 5)
- CRHBP (corticotropin releasing hormone binding protein)
- ICAM4 (intercellular adhesion molecule 4 (Landsteiner-Wiener blood group))
- ZBTB16 (zinc finger and BTB domain containing 16)
- CHAT (choline O-acetyltransferase)
- IGFLR1 (IGF like family receptor 1)
- PGLYRP2 (peptidoglycan recognition protein 2)
- DOC2A (double C2 domain alpha)
- CYP4B1 (cytochrome P450 family 4 subfamily B member 1)
